LJP006 BT20 3H-mitoxantrone-3.33
Homo sapiens, Enrichr library LINCS L1000 Chem Pert

Set type: genes differentially expressed after treatment with a drug or compound
Resource: https://clue.io/

Up-regulated or higher (13):
- APOL1 (apolipoprotein L1)
- VCAN (versican)
- GLUL (glutamate-ammonia ligase)
- SCYL3 (SCY1 like pseudokinase 3)
- CDKN2A (cyclin dependent kinase inhibitor 2A)
- MTSS1 (MTSS I-BAR domain containing 1)
- SPAG16 (sperm associated antigen 16)
- CYP1A1 (cytochrome P450 family 1 subfamily A member 1)
- EPN2 (epsin 2)
- CP (ceruloplasmin)
- PCP4 (Purkinje cell protein 4)
- GNAL (G protein subunit alpha L)
- CDK6 (cyclin dependent kinase 6)

Down-regulated or lower (12):
- LTF (lactotransferrin)
- ID1 (inhibitor of DNA binding 1)
- FOSL1 (FOS like 1, AP-1 transcription factor subunit)
- ARID4B (AT-rich interaction domain 4B)
- ACD (ACD shelterin complex subunit and telomerase recruitment factor)
- EIF5 (eukaryotic translation initiation factor 5)
- MYC (MYC proto-oncogene, bHLH transcription factor)
- RBP1 (retinol binding protein 1)
- ID3 (inhibitor of DNA binding 3)
- CREB1 (cAMP responsive element binding protein 1)
- AZGP1 (alpha-2-glycoprotein 1, zinc-binding)
- TUBA4A (tubulin alpha 4a)
